Set: Dorzolamide (hydrochloride)_HCT15
Species: Homo sapiens
Database: Harmonizome dataset Tahoe Therapeutics Tahoe 100M Perturbation Atlas
Description: Dorzolamide (hydrochloride) perturbation in HCT15 cell line (Tahoe Therapeutics)
Set type: drug perturbation
Association: gene-drug perturbation associations by differential expression of gene following drug perturbation
Measurement: gene expression by RNA-seq

Increased expression (100):
GBE1, ERO1A, RPL4, HSP90B1, RPS2, NDRG1, ERRFI1, OGA, EIF1, EIF4H, RPS6, HSP90AB1, HLA-A, FAM117B, EGLN1, RNMT, HELZ, RPS18, PLOD2, SLC2A3, BHLHE40, P4HB, RBPJ, PPP1R15A, RBM39,
NAP1L1, BNIP3L, FHIP1A, POFUT4, RUNX1, RNF24, GYS1, PFKFB4, PFKFB3, PRRC2C, MT2A, RSRC2, ATF4, PRKRIP1, INSIG2, DDIT4, RPS12, YEATS2, RPS8, GOLGA4, ZNF292, HNRNPA1, SLC6A6, EIF4B, ACBD3,
PLAUR, NUP58, EEF2, HILPDA, TPM3, RPL18, NPM1, LOC112694756, TLN1, ESYT2, KDM4B, NFE2L1, POM121C, PEX3, ZNF395, YBX1, SET, YWHAG, DSPP, ANGPTL4, ARRDC3, WDR45B, USP37, EEF1A1, TERF2IP,
HERC3, RPL26, VEGFA, SPAG9, BRD2, RPL17-C18orf32, RRBP1, UACA, SH3GL1, AKAP12, PNRC1, BIRC3, H1-4, FAM13A, ENO1, KIF5B, RBM25, UBA6, KDM5C, HNRNPDL, RPL9, SEC23A, DDIT3, UBA2, PRRC2A

Decreased expression (100):
- FAT1 (FAT atypical cadherin 1)
- GAPDH (glyceraldehyde-3-phosphate dehydrogenase)
- AHNAK (AHNAK nucleoprotein)
- LRBA (LPS responsive beige-like anchor protein)
- TENM3 (teneurin transmembrane protein 3)
- CANX (calnexin)
- NFAT5 (nuclear factor of activated T cells 5)
- HSPA5 (heat shock protein family A (Hsp70) member 5)
- MED13L (mediator complex subunit 13L)
- APBB2 (amyloid beta precursor protein binding family B member 2)
- PATJ (PATJ crumbs cell polarity complex component)
- ASH1L (ASH1 like histone lysine methyltransferase)
- ANKRD17 (ankyrin repeat domain 17)
- SERINC5 (serine incorporator 5)
- DLG1 (discs large MAGUK scaffold protein 1)
- MSI2 (musashi RNA binding protein 2)
- JMJD1C (jumonji domain containing 1C)
- VCL (vinculin)
- FRMD5 (FERM domain containing 5)
- PARD3 (par-3 family cell polarity regulator)
- NF1 (neurofibromin 1)
- TMSB10 (thymosin beta 10)
- SCD (stearoyl-CoA desaturase)
- RERE (arginine-glutamic acid dipeptide repeats)
- DSCAM (DS cell adhesion molecule)
- ZCCHC7 (zinc finger CCHC-type containing 7)
- MBD5 (methyl-CpG binding domain protein 5)
- ANK3 (ankyrin 3)
- EIF4G3 (eukaryotic translation initiation factor 4 gamma 3)
- ZNRF3 (zinc and ring finger 3)
- SPIDR (scaffold protein involved in DNA repair)
- POLR2A (RNA polymerase II subunit A)
- ERC1 (ELKS/RAB6-interacting/CAST family member 1)
- RAD51B (RAD51 paralog B)
- ARF4 (ARF GTPase 4)
- LRPPRC (leucine rich pentatricopeptide repeat containing)
- NFIA (nuclear factor I A)
- SMYD3 (SET and MYND domain containing 3)
- ANKHD1 (ankyrin repeat and KH domain containing 1)
- MGAT5 (alpha-1,6-mannosylglycoprotein 6-beta-N-acetylglucosaminyltransferase)
- LPP (LIM domain containing preferred translocation partner in lipoma)
- PDIA3 (protein disulfide isomerase family A member 3)
- PTPRK (protein tyrosine phosphatase receptor type K)
- SPDYA (speedy/RINGO cell cycle regulator family member A)
- MKLN1 (muskelin 1)
- SHROOM3 (shroom family member 3)
- PGK1 (phosphoglycerate kinase 1)
- PTK2 (protein tyrosine kinase 2)
- BPTF (bromodomain PHD finger transcription factor)
- BIRC6 (baculoviral IAP repeat containing 6)
- KRT18 (keratin 18)
- APP (amyloid beta precursor protein)
- UBE2E2 (ubiquitin conjugating enzyme E2 E2)
- IMMP2L (inner mitochondrial membrane peptidase subunit 2)
- TCF12 (transcription factor 12)
- TBC1D4 (TBC1 domain family member 4)
- ERBIN (erbb2 interacting protein)
- ACACA (acetyl-CoA carboxylase alpha)
- PHLDA1 (pleckstrin homology like domain family A member 1)
- CLOCK (clock circadian regulator)
- HNRNPA2B1 (heterogeneous nuclear ribonucleoprotein A2/B1)
- FAF1 (Fas associated factor 1)
- CDK13 (cyclin dependent kinase 13)
- SCFD2 (sec1 family domain containing 2)
- LMAN1 (lectin, mannose binding 1)
- PKM (pyruvate kinase M1/2)
- RHOBTB3 (Rho related BTB domain containing 3)
- RNF43 (ring finger protein 43)
- EIF4G2 (eukaryotic translation initiation factor 4 gamma 2)
- EHBP1 (EH domain binding protein 1)
- MKI67 (marker of proliferation Ki-67)
- BBX (BBX high mobility group box domain containing)
- VPS13B (vacuolar protein sorting 13 homolog B)
- CUX1 (cut like homeobox 1)
- ZFHX3 (zinc finger homeobox 3)
- AP3B1 (adaptor related protein complex 3 subunit beta 1)
- TEAD1 (TEA domain transcription factor 1)
- OLA1 (Obg like ATPase 1)
- UBE2H (ubiquitin conjugating enzyme E2 H)
- LARP4B (La ribonucleoprotein 4B)
- CTNND1 (catenin delta 1)
- HNRNPU (heterogeneous nuclear ribonucleoprotein U)
- RNF213 (ring finger protein 213)
- MYO1D (myosin ID)
- TNRC6B (trinucleotide repeat containing adaptor 6B)
- SETD5 (SET domain containing 5)
- PTPRG (protein tyrosine phosphatase receptor type G)
- BRAF (B-Raf proto-oncogene, serine/threonine kinase)
- TPM4 (tropomyosin 4)
- ADGRG6 (adhesion G protein-coupled receptor G6)
- AK1 (adenylate kinase 1)
- EXOC4 (exocyst complex component 4)
- GMDS (GDP-mannose 4,6-dehydratase)
- TBC1D5 (TBC1 domain family member 5)
- VTI1A (vesicle transport through interaction with t-SNAREs 1A)
- DENND1A (DENN domain containing 1A)
- SATB2 (SATB homeobox 2)
- SLC12A2 (solute carrier family 12 member 2)
- REV3L (REV3 like, DNA directed polymerase zeta catalytic subunit)
- PTBP3 (polypyrimidine tract binding protein 3)
